Gene set: Cellular Heat Shock Er GSE65636 1
Species: Mus musculus
Database: Enrichr library RNAseq Automatic GEO Signatures Mouse
Study: GSE65636
Set type: genes differentially expressed between conditions of a GEO RNA-seq study

Up-regulated or higher (250):
Aak1 Ahdc1 Akap12 Alkbh5 Amotl2 Ankrd11 Apobr Atf4 Atg9b Atoh8 Atxn1 Bag3 Bcl3 Bcl9l Bhlhe40 Bhlhe41 Bptf Brd1 Brd2 Brd4 Cald1 Cblb Cbx8 Ccdc117 Ccdc6
Ccl5 Ccn4 Ccnk Cd248 Cgnl1 Chac1 Ciz1 Clip3 Cnppd1 Col10a1 Col11a1 Col14a1 Col16a1 Col27a1 Col28a1 Col3a1 Col5a1 Col5a3 Cox6a2 Cpeb3 Cracd Creb3l1 Crebbp Creld1 Csrnp2
Csrp1 Cux1 Dact1 Dbp Ddit3 Dedd2 Dlc1 Dlgap2 Dlgap4 Dnajb1 Dnajb2 Dnmbp Dnmt3a Dvl2 Edn1 Enah Ep300 Hlf Ephb3 Etl4 Ets2 Etv3 Etv6 Fam13c Fam20a
Fam43a Fbxl14 Fetub Fgf21 Fign Foxn2 Foxn3 Foxp1 Ftl1-ps1 Fyn Gadd45a Gadd45b Gadd45g Gan Gapdh-ps15 Garem1 Gas7 Gata3 Gfra2 Gm10364 Gm11223 Gm11246 Gm13213 Gm13689 Gm2541
Gm29793 Gm3052 Gm44609 Gm5561 Gm5939 Gm6114 Gm7541 Gm7722 Gm7860 Gm8666 Golga4 Gps2 Hcfc1r1 Hdac4 Herpud1 Hoxa7 Hoxc6 Hs1bp3 Hs6st1 Hsd17b1 Hspa1a Hspa1b Id2 Ifitm5 Igf2bp1
Igfbp6 Insyn1 Irf1 Irf2bp2 Itgb8 Jmy Kalrn Klf3 Klf4 Klf5 Kmt2d Lhx6 Lrrc8a Lsp1 Maged1 Map1a Map3k1 Mbd6 Mcc Mex3b Mfhas1 Mideas Mn1 Mtss2 Myh9
Nab2 Nectin1 Nfix Myc Arc Otud7b Papolb Pcdhgc3 Pdzd8 Per3 Pex26 Phlda1 Plec Plekho2 Plin4 Ppp1r9b Prdm2 Prelp Prpf38b Pxn Rarg Rbm12b1 Rbm15 Rbm38 Rbm47 Rere
Rest RP23-108H19.3 Rps18-ps5 Rrbp1 Rreb1 Runx1t1 Safb Samd1 Satb2 Sec14l1 Serpinf2 Setbp1 Sh3bp5 Shox2 Sik2 Ski Slc30a1 Smad1 Snai1 Snx33 Sod3 Sorcs2 Sox9 Spen Spsb1
Spty2d1 Ssbp3 Ssc5d Ssh1 Stc2 Stk40 Stra6 Stum Taf3 Tbx3 Tef Tenm4 Tet3 Tfap2a Tmem131 Tmem253 Tnfsf9 Tnrc6c Tns2 Tpm1 Trappc6b Trim56 Trim71 Trip10 Tsc22d3
Vcl Wasf1 Wbp2 Wipf1 Wipf2 Zbed3 Zbtb2 Zbtb21 Zcchc2 Zfhx3 Zfp142 Zfp296 Zfp367 Zfp36l1 Zfp46 Zfp467 Zfp503 Zfp516 Zfp646 Zfp652 Zfp691 Zmiz1 Znfx1 Zscan20

Down-regulated or lower (250):
1700028J19Rik 4933427G23Rik Abca1 Actg2 Actl6a Ak6 Alpk2 Arf2 Arhgap19 Arl2bp Arl6ip1 Aspn Atrip AY074887 B3gnt5 Bbs12 Bmp7 Bora Borcs7 Bpgm Brd8 Brinp3 Btnl12 C3ar1 Camk2g
Cav2 Ccdc63 Ccnb2 Ccnc Cd24a Cd320 Cdc25c Cdh18 Cdk5rap1 Cenpn Cep43 Cep89 Cers4 Ces2g Chrna1 Churc1 Ckap2 Clca3a1 Cnbp Cnih4 Cntd1 Cox6b1 Cpxm1 Crlf3 Cse1l
Cxcl5 Cyb561d1 Ddx39a Ddx52 Dhrs7b Dhx33 Dnai7 Dnajc24 Dram1 Echs1 Eif2b5 Emp1 Ereg Eri2 Fancl Flacc1 Frat2 Galnt11 Gcsh Gemin4 Gjb4 Gjb5 Gm10222 Gm10241 Gm10819
Gm11346 Gm11978 Gm11993 GM13225 Gm13592 Gm13597 Gm13669 Gm14418 Gm15429 Gm15484 Gm17052 Gm17906 Gm18180 Gm20657 GM20678 Gm21854 Gm4294 Gm4332 Gm5616 Gm6361 Gm6652 Gm6741 Gm7504 Gm7993 Gm8226
Gm8357 Gm8774 Gm9034 Gm9392 Gm9625 Gmeb1 Gnb4 Gpn1 Gpn3 Gpx1 Grem2 Grtp1 Guf1 H2-T7 H3f3b Hadhb Haus3 Hmbs Hypk Il20rb Ipo11 Kat5 Kcnk2 Kif23 Laptm4a
Lcmt2 Ldha Limk2 Loxl2 Map3k15 Mat2a Mcat Mcts1 Med29 Metap1 Mfsd2a Mpv17l mt-Co2 mt-Nd4 Naa20 Nde1 Nek2 Nrf1 Nip7 Nipal1 Npm3 Npnt Nsmce1 Nudcd1 Ogn
Orc6 Otulin Ovgp1 Parpbp Pbld2 Pdss1 Phf5a Pif1 Pmpca Pnma8c Poc5 Polr1b Polr3k Prl2c5 Prmt1 Prodh2 Prorsd1 Prps1 Psmb3 Pter Ptgfr Qrsl1 Rabif Racgap1 Ramp2
Rap1b Rasa2 Rdh16 Rnf145 Rnf4 Rnf7 Rpl15-ps6 Rpl23a-ps3 Rpl39 Rpl7a-ps11 Rpl9 Rps19-ps6 Rrm1 Rtca Rtel1 Samd15 Sdcbp2 Sdhd Sec61g Sephs2 Serinc1 Serpine1 Sestd1 Sgk1 Siah1b
Slc17a6 Slc19a1 Slc25a17 Slc31a1 Slc39a10 Slc5a6 Slc67a2 Slc7a3 Snrnp40 Spag5 Srsf5 Stab1 Taf5l Tango2 Tc2n Tdg Tdg-ps2 Tes Tll1 Tmcc1 Tmed5 Tmem144 Tmem147 Tmem97 Tmlhe
Tnni3k Trdmt1 Trub2 Tuba1b Tuba4a Tubb4b Tubb4b-ps1 U90926 Unc13d Unc50 Upp1 Usp28 Vip Vmn1r43 Vta1 Xaf1 Yod1 Zbed6 Zdhhc16 Zfp101 Zfp386 Zfp870 Zfp961 Zmym5 Znhit3
